Organism: Homo sapiens
Source: Harmonizome dataset Carcinogenome Chemical Perturbation Carcinogenicity Signatures
Set type: small molecule perturbation
Association: gene-small molecule perturbation associations by differential expression of gene following small molecule perturbation
Measurement: gene expression by L1000 assay

Increased expression (33):
- P4HTM (prolyl 4-hydroxylase, transmembrane)
- RPP38 (ribonuclease P/MRP subunit p38)
- NUCB2 (nucleobindin 2)
- ABHD4 (abhydrolase domain containing 4, N-acyl phospholipase B)
- STAP2 (signal transducing adaptor family member 2)
- PCK2 (phosphoenolpyruvate carboxykinase 2, mitochondrial)
- PPARG (peroxisome proliferator activated receptor gamma)
- NOSIP (nitric oxide synthase interacting protein)
- STIMATE (STIM activating enhancer)
- CYCS (cytochrome c, somatic)
- NFIL3 (nuclear factor, interleukin 3 regulated)
- STK10 (serine/threonine kinase 10)
- CDPF1 (cysteine rich DPF motif domain containing 1)
- SLC2A6 (solute carrier family 2 member 6)
- NFATC4 (nuclear factor of activated T cells 4)
- BPHL (biphenyl hydrolase like)
- MTHFD2 (methylenetetrahydrofolate dehydrogenase (NADP+ dependent) 2, methenyltetrahydrofolate cyclohydrolase)
- ABCC5 (ATP binding cassette subfamily C member 5)
- EPHB2 (EPH receptor B2)
- SNAP25 (synaptosome associated protein 25)
- RRS1 (regulator of ribosome synthesis 1)
- ABCB6 (ATP binding cassette subfamily B member 6 (LAN blood group))
- TMEM50A (transmembrane protein 50A)
- HLA-DMA (major histocompatibility complex, class II, DM alpha)
- EIF4EBP1 (eukaryotic translation initiation factor 4E binding protein 1)
- HSD17B11 (hydroxysteroid 17-beta dehydrogenase 11)
- SLC25A46 (solute carrier family 25 member 46)
- SLC27A3 (solute carrier family 27 member 3)
- MAP7 (microtubule associated protein 7)
- KIN (Kin17 DNA and RNA binding protein)
- HSPA1A (heat shock protein family A (Hsp70) member 1A)
- PHKA1 (phosphorylase kinase regulatory subunit alpha 1)
- SLC75A1 (solute carrier family 75 member 1)

Decreased expression (30):
- OXA1L (OXA1L mitochondrial inner membrane insertase)
- RFC2 (replication factor C subunit 2)
- FAIM (Fas apoptotic inhibitory molecule)
- MAPK13 (mitogen-activated protein kinase 13)
- MAP4K4 (mitogen-activated protein kinase kinase kinase kinase 4)
- LDHD (lactate dehydrogenase D)
- ZNF586 (zinc finger protein 586)
- CASP3 (caspase 3)
- MRPS2 (mitochondrial ribosomal protein S2)
- WDR7 (WD repeat domain 7)
- GTPBP8 (GTP binding protein 8)
- CCNB2 (cyclin B2)
- CDC20 (cell division cycle 20)
- CCNB1 (cyclin B1)
- DNTTIP2 (deoxynucleotidyltransferase terminal interacting protein 2)
- NUP85 (nucleoporin 85)
- ITGB1BP1 (integrin subunit beta 1 binding protein 1)
- TARBP1 (tRNA guanosine 2 -O-methyltransferase TARBP1)
- SLC7A5 (solute carrier family 7 member 5)
- CD320 (CD320 molecule)
- FOS (Fos proto-oncogene, AP-1 transcription factor subunit)
- DNAJA3 (DnaJ heat shock protein family (Hsp40) member A3)
- MYBL2 (MYB proto-oncogene like 2)
- NCAPD2 (non-SMC condensin I complex subunit D2)
- SAP30BP (SAP30 binding protein)
- MELK (maternal embryonic leucine zipper kinase)
- PSRC1 (proline and serine rich coiled-coil 1)
- EIF4H (eukaryotic translation initiation factor 4H)
- NGRN (neugrin, neurite outgrowth associated)
- MRPL58 (mitochondrial ribosomal protein L58)

Gene list: CRCGN010_HEPG2_24H:P08
4,4'-methylene-bis(2-chloro?aniline) 19.4 um perturbation at 24 h in HEPG2 (Carcinogenome)
